# BRD-K08438429_-666_HEPG2_6.0_h_10.0_um

Organism: Homo sapiens
Source: Harmonizome dataset LINCS L1000 CMAP Signatures of Differentially Expressed Genes for Small Molecules
Set type: small molecule perturbation
Association: gene-small molecule associations by differential expression of gene following small molecule perturbation
Measurement: gene expression by L1000 assay

Increased expression (39):
GADD45B, SNAI2, DDIT4, ATF3, NRIP1, TNFRSF17, SLC3A2, ZMIZ1, INHBA, 1060P11.3, FDFT1, SFRP1, PLPP3, BTG1, COL11A1, GAS6, PLAU, HERPUD1, RYBP, NTRK2, ZNF91, MAP7, SRRM2, EGR1, CTBP2,
MZB1, KLK5, SLC38A1, ATF4, SFRP4, HEPH, NRCAM, AMDHD2, DDIT3, SPINT2, GREM1, CEBPG, SMAD1, MYC

Decreased expression (43):
- RCN2 (reticulocalbin 2)
- FGG (fibrinogen gamma chain)
- SRC (SRC proto-oncogene, non-receptor tyrosine kinase)
- UBE2E3 (ubiquitin conjugating enzyme E2 E3)
- DERA (deoxyribose-phosphate aldolase)
- GPX3 (glutathione peroxidase 3)
- RBP4 (retinol binding protein 4)
- RPS6KA1 (ribosomal protein S6 kinase A1)
- PROS1 (protein S)
- MAGEA12 (MAGE family member A12)
- TUBB (tubulin beta class I)
- C4BPA (complement component 4 binding protein alpha)
- MMD (monocyte to macrophage differentiation associated)
- DKK1 (dickkopf Wnt signaling pathway inhibitor 1)
- LGALS3BP (galectin 3 binding protein)
- MAGEA3 (MAGE family member A3)
- SFTPC (surfactant protein C)
- MAPKAPK3 (MAPK activated protein kinase 3)
- LAMC1 (laminin subunit gamma 1)
- SYBU (syntabulin)
- MAP4K4 (mitogen-activated protein kinase kinase kinase kinase 4)
- CFI (complement factor I)
- NFIB (nuclear factor I B)
- MYO1B (myosin IB)
- SLC25A15 (solute carrier family 25 member 15)
- MXRA7 (matrix remodeling associated 7)
- TSEN2 (tRNA splicing endonuclease subunit 2)
- ACTA2 (actin alpha 2, smooth muscle)
- MAGEA6 (MAGE family member A6)
- CTSC (cathepsin C)
- SERPINA1 (serpin family A member 1)
- LRRN3 (leucine rich repeat neuronal 3)
- B3GNT1
- SERPINA3 (serpin family A member 3)
- RPS27L (ribosomal protein S27 like)
- CIB1 (calcium and integrin binding 1)
- MYD88 (MYD88 innate immune signal transduction adaptor)
- AKAP7 (A-kinase anchoring protein 7)
- SERPINF1 (serpin family F member 1)
- HSPA8 (heat shock protein family A (Hsp70) member 8)
- WSB2 (WD repeat and SOCS box containing 2)
- TFPI2 (tissue factor pathway inhibitor 2)
- ADGRL2 (adhesion G protein-coupled receptor L2)
